Organism: Homo sapiens
Source: Enrichr library LINCS L1000 Chem Pert
Set type: genes differentially expressed after treatment with a drug or compound
Resource: https://clue.io/

Up-regulated or higher (144):
- COPS7B (COP9 signalosome subunit 7B)
- NR4A3 (nuclear receptor subfamily 4 group A member 3)
- NSUN5 (NOP2/Sun RNA methyltransferase 5)
- HSPA1L (heat shock protein family A (Hsp70) member 1 like)
- RADX (RPA1 related single stranded DNA binding protein, X-linked)
- AFF1 (ALF transcription elongation factor 1)
- NR3C2 (nuclear receptor subfamily 3 group C member 2)
- PRPF18 (pre-mRNA processing factor 18)
- APOA1 (apolipoprotein A1)
- PMP22 (peripheral myelin protein 22)
- NSUN5P1 (NSUN5 pseudogene 1)
- ERG (ETS transcription factor ERG)
- CTBP2 (C-terminal binding protein 2)
- CDKN2A (cyclin dependent kinase inhibitor 2A)
- SLC26A1 (solute carrier family 26 member 1)
- NABP1 (nucleic acid binding protein 1)
- CACNA1I (calcium voltage-gated channel subunit alpha1 I)
- TAF1D (TATA-box binding protein associated factor, RNA polymerase I subunit D)
- NPBWR2 (neuropeptides B and W receptor 2)
- CDC42BPA (CDC42 binding protein kinase alpha)
- HLF (HLF transcription factor, PAR bZIP family member)
- IER3IP1 (immediate early response 3 interacting protein 1)
- APMAP (adipocyte plasma membrane associated protein)
- ASAP2 (ArfGAP with SH3 domain, ankyrin repeat and PH domain 2)
- ACSBG1 (acyl-CoA synthetase bubblegum family member 1)
- PTPRC (protein tyrosine phosphatase receptor type C)
- LAMP1 (lysosome associated membrane protein 1)
- NEU2 (neuraminidase 2)
- HSPG2 (heparan sulfate proteoglycan 2)
- ATP6V0A2 (ATPase H+ transporting V0 subunit a2)
- ID4 (inhibitor of DNA binding 4)
- ITGB4 (integrin subunit beta 4)
- ADRA1A (adrenoceptor alpha 1A)
- CYP1A2 (cytochrome P450 family 1 subfamily A member 2)
- KRT4 (keratin 4)
- DICER1 (dicer 1, ribonuclease III)
- TP53AIP1 (tumor protein p53 regulated apoptosis inducing protein 1)
- OCEL1 (occludin/ELL domain containing 1)
- TGM2 (transglutaminase 2)
- MYO1F (myosin IF)
- NR3C1 (nuclear receptor subfamily 3 group C member 1)
- IFI44L (interferon induced protein 44 like)
- ZNF148 (zinc finger protein 148)
- MARF1 (meiosis regulator and mRNA stability factor 1)
- DDX28 (DEAD-box helicase 28)
- PGD (phosphogluconate dehydrogenase)
- SYNRG (synergin gamma)
- AURKA (aurora kinase A)
- SEC63 (SEC63 protein translocation regulator)
- LIG3 (DNA ligase 3)
- TBC1D1 (TBC1 domain family member 1)
- CBLL1 (Cbl proto-oncogene like 1)
- TBX10 (T-box transcription factor 10)
- JMJD7 (jumonji domain containing 7)
- DPYSL4 (dihydropyrimidinase like 4)
- RETSAT (retinol saturase)
- KCNMA1 (potassium calcium-activated channel subfamily M alpha 1)
- AGER (advanced glycosylation end-product specific receptor)
- DTNA (dystrobrevin alpha)
- KDM4A (lysine demethylase 4A)
- ATXN2L (ataxin 2 like)
- UBE2C (ubiquitin conjugating enzyme E2 C)
- LILRA5 (leukocyte immunoglobulin like receptor A5)
- UBQLN2 (ubiquilin 2)
- PTMA (prothymosin alpha)
- ENSA (endosulfine alpha)
- ACAA2 (acetyl-CoA acyltransferase 2)
- GPR85 (G protein-coupled receptor 85)
- TGFB2 (transforming growth factor beta 2)
- IFT122 (intraflagellar transport 122)
- CAMK2B (calcium/calmodulin dependent protein kinase II beta)
- KNL1 (kinetochore scaffold 1)
- COL4A3 (collagen type IV alpha 3 chain)
- ASB4 (ankyrin repeat and SOCS box containing 4)
- KIRREL1 (kirre like nephrin family adhesion molecule 1)
- ECEL1 (endothelin converting enzyme like 1)
- TM4SF1 (transmembrane 4 L six family member 1)
- OR10J1 (olfactory receptor family 10 subfamily J member 1)
- DIPK2B (divergent protein kinase domain 2B)
- SHTN1 (shootin 1)
- IL16 (interleukin 16)
- TMT1A (thiol methyltransferase 1A)
- ATOSB (atos homolog B)
- ITGB3 (integrin subunit beta 3)
- APOE (apolipoprotein E)
- PTPRF (protein tyrosine phosphatase receptor type F)
- HAVCR1 (hepatitis A virus cellular receptor 1)
- LAMB4 (laminin subunit beta 4)
- AP1S1 (adaptor related protein complex 1 subunit sigma 1)
- COLGALT2 (collagen beta(1-O)galactosyltransferase 2)
- IMPG2 (interphotoreceptor matrix proteoglycan 2)
- ALDH3A1 (aldehyde dehydrogenase 3 family member A1)
- COPZ1 (coat protein complex I subunit zeta 1)
- C8ORF60
- CD44 (CD44 molecule (IN blood group))
- CASP1 (caspase 1)
- PPP2R5D (protein phosphatase 2 regulatory subunit B'delta)
- BAHCC1 (BAH domain and coiled-coil containing 1)
- ENDOU (endonuclease, poly(U) specific)
- DTX2 (deltex E3 ubiquitin ligase 2)
- CCDC59 (coiled-coil domain containing 59)
- CPNE6 (copine 6)
- GSAP (gamma-secretase activating protein)
- DPT (dermatopontin)
- RFC5 (replication factor C subunit 5)
- NR2E3 (nuclear receptor subfamily 2 group E member 3)
- IFNW1 (interferon omega 1)
- BBIP1 (BBSome interacting protein 1)
- ABCC5 (ATP binding cassette subfamily C member 5)
- COMMD8 (COMM domain containing 8)
- KCND3 (potassium voltage-gated channel subfamily D member 3)
- NRXN2 (neurexin 2)
- ATP6V0A1 (ATPase H+ transporting V0 subunit a1)
- KRT5 (keratin 5)
- PIP4K2A (phosphatidylinositol-5-phosphate 4-kinase type 2 alpha)
- CDYL (chromodomain Y like)
- CDK10 (cyclin dependent kinase 10)
- MAPRE3 (microtubule associated protein RP/EB family member 3)
- IGF2R (insulin like growth factor 2 receptor)
- CAPG (capping actin protein, gelsolin like)
- KIF22 (kinesin family member 22)
- KCNA3 (potassium voltage-gated channel subfamily A member 3)
- HUNK (hormonally up-regulated Neu-associated kinase)
- GTF2E2 (general transcription factor IIE subunit 2)
- OPRM1 (opioid receptor mu 1)
- CDC40 (cell division cycle 40)
- IGKC (immunoglobulin kappa constant)
- CD40 (CD40 molecule)
- ID3 (inhibitor of DNA binding 3)
- IDS (iduronate 2-sulfatase)
- HNRNPA3 (heterogeneous nuclear ribonucleoprotein A3)
- ITM2B (integral membrane protein 2B)
- WWC2 (WW and C2 domain containing 2)
- MAGOHB (mago homolog B, exon junction complex subunit)
- PNLIPRP2 (pancreatic lipase related protein 2 (gene/pseudogene))
- DDX31 (DEAD-box helicase 31)
- SRCAP (Snf2 related CREBBP activator protein)
- RABEPK (Rab9 effector protein with kelch motifs)
- L1CAM (L1 cell adhesion molecule)
- ZNF329 (zinc finger protein 329)
- LOX (lysyl oxidase)
- NPR2 (natriuretic peptide receptor 2)
- ERAL1 (Era like 12S mitochondrial rRNA chaperone 1)
- PRDM5 (PR/SET domain 5)

Down-regulated or lower (186):
CD3G, ANKRD40, ESRRA, EED, PRR15L, ERAP1, HROB, TMEM97, ALDOC, CTDSPL, FAM3A, IQGAP1, DUS2, COPS7A, HMG20B, DNAJC4, ARSB, CEP112, USP14, NUSAP1, HAMP, GOSR1, COL6A1, BRD4, AURKB,
AGK, HIF1AN, CACNB3, CD4, CAPNS1, ATP2A3, CSN3, ANKRD10, GPR161, FFAR3, CGGBP1, AQP4, FAM184A, CD6, JADE2, HIKESHI, FKBP8, FBRS, DSP, EPB41L2, ADCK2, CAMKK2, ZNF862, HR, NUP93,
CLCC1, CIAO3, ANGPTL2, IARS2, DIAPH3, RXYLT1, AJAP1, RAC2, CSTF2T, XPNPEP1, TSR3, CRHR1, FAM13A, GARRE1, NGRN, CSNK2A1, FEZ1, ASXL1, CANX, FCER2, ATP9A, APOB, DCBLD2, HARS2, CCDC93,
IPO13, HDGFL3, TMCO1, CALU, DDX19A, CAPRIN1, ARG2, HEG1, BASP1, CISD1, CREBBP, KLHL21, TRAPPC6A, ARHGAP32, FDFT1, ANXA5, COL1A1, DUS1L, ACTB, METRN, EIF5B, EIF3M, NNT, FUT9, FUT7,
CHD3, FERMT2, GGTLC2, ATF6, ACRV1, KIF14, CCZ1, VPS28, CD47, ATG12, SQOR, CAMKMT, AGRP, DLG1, ATP2C1, ASB1, ADORA1, BABAM2, SKIC2, OSGIN1, DMAC2L, ASMT, GCAT, CNTNAP2, EID1,
FKBP4, FLOT1, CROCCP2, DAXX, CPSF1, DDX41, MAP2K5, GPX7, CSH1, ACTL8, CRHR2, CDC25B, CA12, RPN1, KHDC4, CYP20A1, CYLD, MNAT1, PRDX6, DIAPH1, DNAJA3, CEP83, CCNT2, GNG11, RALA,
ATP6V1D, CBFB, PVRIG, ELK4, ABLIM1, AMELX, ARHGAP25, NR1I2, GPR37L1, BACH1, TFDP1, STAT1, CROCC, CNIH1, ISOC1, DEGS1, STAT5B, SGCB, EML3, DEPDC5, AOC4P, CASKIN2, CKB, CPN1, RHOV,
ARHGAP35, KAT6A, BCAT1, LYRM9, CELF2, GK, EDNRB, PCM1, ARAP2, ESR1, DPP3

Gene set: CPC012 MCF7 6H-t542500-10.0
